# Oseltamivir-Phosphate

Organism: Homo sapiens
Source: Enrichr library LINCS L1000 Chem Pert Consensus Sigs
Set type: genes differentially expressed after treatment with a drug or compound
Resource: https://maayanlab.cloud/sigcom-lincs/#/Download

Up-regulated or higher (246):
AKR1C1, PRSS21, NMU, ASXL2, XAF1, HIC2, LAPTM4B, LYZ, IKBKE, MLF1, PHKA1, KCNJ16, MAP7, HERC6, DENND1B, TEAD4, PNMA2, SOCS1, NUP85, TNNC1, PCMTD2, TRIM29, TNFSF10, PTGS2, FERMT2,
OAS1, APBB2, MAGEA3, COXFA4L2, AKR1C3, TIAM1, YBX3, ESYT1, TRIM44, PIP, CX3CR1, TNNT1, AKR1C2, PGF, PXDN, IFRD2, PAK1, OASL, PRAME, TTN, KLHL41, KAZN, ERBB4, PDLIM3, SCML1,
GPX3, KIT, LRIF1, WT1, NTS, GATA6, OAS3, CPVL, GTPBP8, LAMC1, NDC80, RGS5, NFE2L3, TCF4, ALDH3A1, KLF4, REG1A, SMPX, BEX1, ACVR1B, AP1M2, CASP10, ARG2, KCTD14, SLC2A1,
IFI16, ATP6V1D, AQP3, PIM1, HK2, SHMT1, DPYSL3, DCUN1D1, DCLRE1C, SELENBP1, TGM2, MTCL1, PDGFRL, CRYAB, MYL1, CD36, PAX8, DACH1, FARP1, CLEC2B, TBL1XR1, LRP4, DIPK1A, WSB2, ABLIM1,
FHL1, ATF3, PLAC8, CXCL14, ALCAM, LIMCH1, PLSCR3, NREP, MX2, LPL, LGR5, PHACTR2, TFF1, BMP7, WFDC2, FZD6, ID4, CFB, IFITM1, TBC1D4, PLBD1, LGALS9, VWA5A, GPNMB, VLDLR,
PCP4, MX1, NEBL, ARHGAP29, PBX3, NUSAP1, MUC5AC, ACYP1, SEMA3C, IFI35, PPL, MICU2, LAMP3, COL4A2, INA, IFI44L, FLOT1, SLC38A1, IL6, GMPR, MSMB, TLE4, LPCAT4, GSTM3, FGFR4,
ZFPM2, BBOX1, CEMIP, ADD3, RETREG1, UCP2, A2M, STC1, SVIL, NELL2, CHGB, MEOX1, MMP7, ID1, RTP4, EIF5, STATH, AZGP1, CDH6, IFI44, SDC2, BCL3, COL15A1, NDRG2, DUOX2,
ACTA1, HEBP1, USP18, NKX3-1, GCLC, SLPI, PDZK1IP1, HERC5, CNTNAP2, PLA2G2A, GALNT6, GPX2, HOXC6, SLCO3A1, F2RL1, BEX3, CHRDL1, TSPAN1, TNNC2, SINHCAF, TSHR, LBH, HOMER1, ENO3, TJP2,
LY6E, CSNK1A1, TNXB, IGFBP5, SASH1, RIN2, JUNB, SUCLA2, CLCA2, MATR3, RSAD2, NR3C1, JARID2, ACTC1, KIF20A, P3H2, PKIA, ZMYM2, AKR1B1, WWC1, RNF167, BACE2, EGLN3, LACTB2, PPARG,
KRT18, IFIT1, ITGA6, CLGN, MICB, CDKN1B, OAS2, SORD, CFI, PEA15, SAMD9, RNF128, TUFT1, NEFM, DMAC2L, LSM5, IMPA2, ISG15, IFIT3, PPOX, GTPBP2

Down-regulated or lower (245):
GPX7 BCL2A1 RAB38 PON2 RBM34 CCDC68 GC P2RX5 MT1E ZFP36L1 FH CDO1 COL11A1 IQGAP2 VTN SERPINB9 WASHC4 LAPTM5 ANO3 FASTKD5 ANKRD11 COL4A3 ROR1 KYNU RNASE1
ITIH3 DYNLT3 TEK SAMSN1 ALOX5AP PAX5 GPC4 KLF10 TST BAALC SERPINA3 CLIP2 CLEC11A PYCARD ITM2A IARS2 EGR3 CADPS2 RPS4Y1 RARRES2 FEZ1 TNFRSF14 NT5E GSTP1 IGLL1
SLC26A2 SEPHS2 CYB5R2 COX7A1 LPAR1 RGS1 TOX HSD17B2 ABCA8 TGFB1I1 SHISAL1 MMP9 GREM1 RAB9A SPP1 HTATIP2 PNN CYTL1 CFHR2 SEC11A KIAA0753 MPO UBE2D1 NPY1R GALNT1
SFRP4 ITPRID2 ADIRF SFTPD MS4A4A HACD2 FCGRT PLCG2 P4HTM TOMM20 THBS1 FXYD3 TACC1 CEACAM6 EEF1A2 THAP11 TYMS S100A6 ALDH2 AREG TSPAN13 NCF4 SERPINA1 EPHX1 SPRY1
ZNF586 INPP4B CLEC2D CEACAM1 GNA15 SLC1A1 GNLY CDH19 PTGDS CNR1 NFASC ZMAT3 ELANE GJA1 MS4A3 DACT1 MPST ANG TPP1 ITGA10 PDE4B MRPS30 CCNB2 ZNF589 KDM5D
SYT11 PTP4A1 ANKRD27 FOXD1 APOC2 CD37 FKBP11 GULP1 GPX1 RANBP2 MT1M SERPINE2 JMJD6 CR2 VPREB3 BTK GABRP PRTN3 VSIG4 CCL4 GPR137B MICALL2 PCNA CYP2E1 SERPINC1
EIF1AY TMPRSS3 VDAC2 FGFR2 UGT2B17 HLA-DPB1 MS4A1 CD14 TMEM158 MALL RNF38 STK17A EHD3 EMP1 CEACAM7 LTF TKT CHMP2A SSR4 LHFPL2 NACC2 CDV3 SLC1A3 CPM PLA1A
ANXA3 RASSF2 PCLAF DDX3Y RUNX3 CD40 NDP E2F2 DMXL2 CDK2AP1 PLEKHM1 TLR4 SCRG1 PLG FTH1 SAP30 HIGD1A FNBP1 RAMP1 CHI3L1 C2CD2 FGL1 USP7 COL6A1 SRPX
SERPINB1 LSAMP SLC24A3 PHLDA2 PMP2 APOC3 ADH5 PLCE1 NCAN PPP1R16B MRPS16 UQCRH SPIB GRHPR AMBP IER5 RAPGEF5 MAMLD1 RPS26 TIMM17A ACAA1 AMIGO2 PSD3 JAM2 DAD1
GAS1 CDC20 PER1 TF EBI3 TVP23B S100A14 NME3 OXA1L ZIC1 SRGN ANPEP LRIG1 HLA-DQB1 PAPSS2 GPM6B MT2A ADK TPM2 HSD17B6
